Organism: Homo sapiens
Source: CM4AI KOLF21J CRISPRi Gene Perturbation Atlas, Harmonizome

Up-regulated genes (218):
ACP4, ACSM2A, ADAMTS7, ADAP1, AKR7L, ALDOC, ALOXE3, ANGPTL3, ANKRD62, ANXA8, BARX1, BCDIN3D, BDKRB2, BPIFC, C1QTNF7, C3orf80, C5orf46, CA6, CACNA1S, CARMIL3, CARS2, CCL5, CD96, CEP295NL, CFAP52,
CHD7, CHRD, CHTF8, CIMIP1, CLEC19A, CLIC5, CMTR1, CNTFR, COL5A2, CPLX4, CPSF4L, CS, CTAG2, CXCR6, DDI1, DDX53, DEPP1, DMRT3, DUS3L, DUSP9, EBF2, EDN1, EDN2, EID2, ELF4,
ERICH6, ERICH6B, ERVW-1, ESR1, EVPLL, FOSL1, FOXC1, FPR2, FRMD4A, FSCN2, GAPDHS, GCNT3, GJA10, GJA5, GJA9, GJB3, GJB4, GK, GNAS, GP5, GPR151, GPR62, GPR83, GREM1, GRIN1,
GRIN2C, GTSF1, HAVCR1, HDX, HECTD4, HHEX, HIVEP1, HIVEP2, HK3, HS3ST6, HSD3B7, IFIH1, IGFN1, IMMP2L, ITGA8, ITGAL, KIAA1755, KLHL2, KLK11, KLK12, LAMB4, LARP7, LGALS2, LGALS7B, LIME1,
LOC112694756, LOC124901449, LRRC39, LRRC3B, MAB21L3, MAN2A2, MED22, MEI1, MEP1A, MFAP5, MISP, MLC1, MMP11, MORN5, MSX1, MUC5B, NAA50, NAT2, NCF4, NDST2, NDUFAF7, NEXMIF, NFATC4, NHLRC1, NHLRC4,
NKX2-6, NOTUM, NPIPA5, NR4A3, NRIP2, NT5C1B, OARD1, OC90, OIT3, OLIG2, OPTC, OR13G1, OR51I2, OR5V1, ORM2, OTP, P2RY13, PCDHGA2, PDE4D, PMP2, POTEI, PPY, PRDM6, PRNP, PRR20G,
PRR22, PRR35, PRSS22, PSORS1C1, PTGER1, RAD9B, RAET1G, RASGRP3, RGPD3, RGS22, RNF222, RORC, RSPH4A, SAA2, SCARA3, SEL1L2, SFTA2, SFTPA2, SHD, SHISA7, SLC17A8, SLC22A31, SLC22A9, SLC38A11, SLC38A2,
SLC5A8, SLFN13, SMPX, SOST, SPDYE4, SPINK6, SPPL2B, SSTR3, STAU2, STON1, STPG2, TACSTD2, TAGAP, TBXA2R, TCAF2, TCAP, TCHH, TDG, TGFBR3, TGM2, TMEM121, TMEM132C, TMEM236, TMEM266, TMEM39A,
TMPRSS13, TMPRSS6, TPSB2, TRIM50, TRPV2, TSPAN17, TTC22, TTLL13, TTR, TUBB1, UBE2E2, VTCN1, WNT9B, ZIM2, ZMYND15, ZNF429, ZNF467, ZNF556

Silenced gene: PAXX
